Organism: Homo sapiens
Source: Harmonizome dataset CM4AI KOLF21J CRISPRi Gene Perturbation Atlas
Set type: gene perturbation
Association: gene-gene perturbation associations by differential expression of gene A following perturbation of gene B
Measurement: gene expression by RNA-seq

Increased expression (213):
PRELP RGL4 BSX C1orf141 HCST TMEM217 LCN15 ARRDC1 PARP10 CYP4F12 UNC45B ARSF DNASE1L3 UGT1A9 EPPIN TM4SF1 HES7 SGPP2 LRRC56 PAX7 F2 MAGED4 MISP MEIG1 R3HDML
VWC2L LANCL3 RP1 TCN1 KCNK16 TGM5 ST8SIA4 TPRX1 PCDHGA11 IL2RG CYP26A1 BMP2 ATP1A4 PRR22 DDX53 FGF9 CCDC83 GABRG1 C17orf113 PROX2 PRPF40B ASB5 REP15 CSAG3 WDR93
SOAT2 GPR85 ABCC12 CSN1S1 PNLIPRP2 CTXND1 UBE2L5 FYB1 ANGPTL8 STYXL2 ROPN1L LTB4R2 CLDN16 SAMD15 OOSP1 IL1RN ATP13A5 OR2A25 TBX20 ENPP3 ZACN NAPSA SLC46A3 RSPH6A IL12RB1
IRF8 ULBP1 PGA5 C9 CACNG2 PRR18 TLR4 TLR2 DMBX1 LRIT3 TNFRSF6B A1CF CD52 CEBPA SLC4A1 LCT PPP1R14C EDN3 CRYBA4 CLIC5 KCNK7 SPTBN5 VAX1 TF GFRAL
B4GALNT1 DES ITGA10 CERKL GSTT2B SLC6A12 GOLGA6C BPIFB1 TREH OR5H14 ADAMDEC1 C2CD4D ANKFN1 DPRX AQP7 LMOD3 RRH TEKT5 EGR2 NT5C1B GPR62 ETV3L STMND1 NANOGNB EOMES
RNF222 NAT16 TRPM8 SMPD1 SNTN GOLGA8K KCNH3 GOLGA8R PDK4 CLCNKA THEM5 ITGAM DDI1 PCDHAC2 SLC6A20 HSPB9 CD27 RSAD2 RIBC1 LOXHD1 ERVV-2 DCAF8L2 ABLIM3 SERPINB4 SERPINB3
NAP1L5 SPDYE10 POLE3 TMEM51 STAB1 ST3GAL2 LZTFL1 GAMT PSMA5 DDX42 CDC14B CASP7 EGR1 TERF2 TOR3A CCNL2 SLC24A4 GMNC CYP4Z1 NHERF2 TERT LRR1 MCRS1 KIF1C-AS1 PLA2G4C
ALDOA EFEMP2 RBL1 PXDC1 FANCI NUP93 NRP2 SNTG2 ZNF346 GCN1 PACRG FAM161A YWHAB SAR1A GLRX3 HMGN3 GLRA2 ITIH5 ACTR1A AKR1D1 PFDN4 BACE2 CALM1 CHN2 BLOC1S5
SLC1A5 OGN NME7 SLC26A11 FMO4 BAG5 PPARGC1A NPIPB5 REL CLDN20 EXOSC9 ATAD3B VPS37B

Decreased expression (110):
ADM2, MMP19, FAM156A, OR2AG2, SEMA6D, MYH2, SLC25A20, MIXL1, ALDH1A2, C22orf15, GC, PCDHA5, CHAT, PRSS53, GP1BA, UPP2, ADH6, OR2A7, CD96, CSMD3, MUSK, SSTR5, OR1F1, ARSI, MYOT,
ABHD15, CBY3, ATOH7, PLSCR2, SLCO2B1, ODAD1, CRYBA1, FSHR, GPHA2, LOC122539214, AKNAD1, TMEM61, RNF227, KLHDC1, GOLGA6L7, HLA-DMB, LIF, LY6G6C, ATF7, MSH6, GPR139, TMEM219, FAM43A, HRK, HCFC2,
AGO1, ZNF800, SEC22A, DYNC1H1, SLC9A7, MYBBP1A, CDC14A, DSN1, BIK, TTYH2, KLHL5, STX19, CRTAP, PPP1R37, NET1, ART3, PLEKHA5, GVQW3, PLPP5, GRAMD1A, RNF13, FAM149B1, PLIN5, TMSB15C, SERPINF2,
MSRA, LYPD1, ADAMTS5, TJP1, TDRD7, PROK2, CD320, CNRIP1, C2CD2L, ZNF710, USP16, ENOX1, DDIT3, LDLR, ATP5MC2, RPS6KA1, NOTCH3, LRRN2, ENGASE, RPP25, MCEE, KIF21B, KDM3A, PTPN11, SIPA1L2,
DHODH, SEPTIN1, PSD3, ARHGEF10, PMAIP1, KLHL26, KLHL2, ATF4, PEX2, COMMD3

Gene set: CXCL6
chemokine (C-X-C motif) ligand 6.  (NCBI Entrez Gene Database, 6372)
